# CPC014 VCAP 24H-vorinostat-10.0

Organism: Homo sapiens
Source: Enrichr library LINCS L1000 Chem Pert
Set type: genes differentially expressed after treatment with a drug or compound
Resource: https://clue.io/

Up-regulated or higher (139):
AASS, ABCC6, ABCC8, ACAA2, ACAT2, ADH5, AKAP9, AKR1C2, AKR1C3, ALAS1, ALDH3A1, ALDOB, ANGPTL2, ANK1, ANKRA2, ANP32A, APBA1, APIP, APLNR, APMAP, APOE, ARF3, ARHGAP19, ARHGDIA, ATP2B1,
ATP5MJ, ATP6V0E1, AURKA, AVEN, AVP, BBIP1, BEST2, BFSP2, C11orf71, CA5BP1, CACNA1D, CACNA1I, CALCRL, CAPN10, CCDC144A, CCDC59, CCKAR, CCNA2, CCT6A, CDC14B, CDKN2A, CERS4, CHIT1, CHMP1B, CHMP6,
CLEC16A, CLEC4A, CNPY2, COL1A1, CORO1A, CREB1, CRISP1, CXCR6, DDX52, DHRS12, DICER1, DLGAP4, DMTN, DNAH6, DNMT3L, DPT, DST, DTL, EDEM2, EDEM3, EIF2D, EMG1, ENPP1, EPB41L1, EPCAM,
EPHA3, EPS15, FAM53C, FOXC2, GADD45A, GDF10, GNAI3, GNAT3, GOLGB1, GPD2, GRIK5, GTF2E2, HLA-DRA, HSP90B1, IFNA2, INHBE, LAMA3, LAP3, LMO4, LSM14A, MAP3K4, MEAK7, MELK, NABP1, NEU2,
NFIB, NOTCH1, NPAS2, NPM1, NPY, NR0B1, NR0B2, PACC1, PLPBP, PNKP, POGLUT2, PPP2R5B, PPP6R1, PRCP, PRKCQ, PRSS53, PSEN2, PTK2B, PTPRC, RAB3GAP2, RASA1, RENBP, RERGL, RFC5, SIGLEC8,
SLC17A7, SLCO5A1, SPAG7, STAMBP, SYTL2, TMEM223, TMEM230, TMEM97, TP53BP1, UGT8, VWA7, WASHC3, WWC2, ZNF586

Down-regulated or lower (190):
AASDHPPT ABI2 ACSBG1 ACSL5 ACTB ACTR5 ADAM12 ADAMTS6 ADD3 ADGRA2 ADGRE5 AFF1 AGPAT5 AKAP9 AKR1C1 AKT1 ALDH3B1 AMD1 AMH ANKRD36BP2 ANXA2P3 APAF1 APOBEC3A APOC4 ARID4A
ASB1 ASB9 ASGR1 ASGR2 ASIC3 ATP5MJ AURKA B3GALT1 BAZ2A BCKDHB BECN1 BLCAP BLNK BLOC1S1 BRCA2 BRD4 BTN3A1 C19orf53 C2CD2 CABIN1 CACNG2 CADM4 CAMK2B CAMK2G CAPN2
CASP3 CASP6 CBX8 CCDC81 CCDC88A CCL5 CCNH CD24 CD47 CD84 CDC27 CDHR5 CDKL5 CDKN1A CDKN2D CDV3 CES3 CHRNA6 CLCA1 CLIC3 CLINT1 CLSPN CNOT6 COL6A1 COLGALT2
CPSF7 CR2 CRIPT CRISP3 CROCC CSTF2T CTNND1 CYP1A1 CYP1A2 DAXX DCAKD DDOST DDR1 DDX47 DEGS1 DHRS2 DHTKD1 DIAPH1 DLK2 DMAC2L DOK2 DOK4 DPYD DUSP3 DUSP4
EAF2 EDA EED EFCAB14 EFHD1 EIF1 EIF3G ELF4 EML3 ERLIN2 FAM120C FBLN2 FBXO11 FERMT2 FEZ2 FGFR2 FN1 G6PC2 GABPA GATA3 GLOD4 GMDS GPATCH3 GPR135 GPR161
GRK3 GYS1 HESX1 HGF HILPDA HLA-DPA1 HMG20B HNRNPH2 HNRNPH3 HR44 ICA1 ILRUN INVS KARS1 KCNJ13 KCNJ14 KDSR LCK LILRB3 LINC01565 LSR LYRM1 ME2 MFNG MNAT1
MOG MTFR1 MYL9 NR2F6 NUP210 OR10J1 OXCT1 P2RY13 PAFAH1B1 PCM1 POU2F1 PRB1 PSME2 RACK1 RAI14 RBM48 RFX5 RIDA RPL39L RRP12 SATB1 SHB SLC25A46 SMNDC1 SNCA
SPTAN1 SRC STAT5B TGM1 TIMM17B TRAPPC6A TRIB1 TRPV6 TUBB6 UBE3B VPS72 YRDC ZC2HC1C ZNF839 ZPBP
